Ligands Encoding Genes Enriched In Endothelial Cells PMID25186741
Homo sapiens, Enrichr library HDSigDB Human 2021

Study: PMID:25186741
Set type: gene signatures collected for Huntington's disease research
Resource: https://www.hdinhd.org/

Genes (18):
- SELENOP (selenoprotein P)
- SMPDL3A (sphingomyelin phosphodiesterase acid like 3A)
- FN1 (fibronectin 1)
- HTRA3 (HtrA serine peptidase 3)
- PGLYRP1 (peptidoglycan recognition protein 1)
- IGFBP7 (insulin like growth factor binding protein 7)
- COL4A1 (collagen type IV alpha 1 chain)
- SRGN (serglycin)
- SPARC (secreted protein acidic and cysteine rich)
- LAMA4 (laminin subunit alpha 4)
- APLN (apelin)
- KDR (kinase insert domain receptor)
- WFDC1 (WAP four-disulfide core domain 1)
- PLTP (phospholipid transfer protein)
- EGFL7 (EGF like domain multiple 7)
- SPOCK2 (SPARC (osteonectin), cwcv and kazal like domains proteoglycan 2)
- ANGPTL4 (angiopoietin like 4)
- EMCN (endomucin)
